Gene set: GSE232631_5_v_3_brca2_mouse
Species: Mus musculus (genes given as human orthologs)
Database: Harmonizome dataset RummaGEO Gene Perturbation Signatures
Description: mammary epithelium mature luminal cells wildtype bio rep strain mmtvcre brca2(fl/fl) trp53(fl/+) (ml) wt vs mammary epithelium basal cells mmtvcre/brca2/trp53 knockdown bio rep strain mmtvcre brca2(fl/fl) trp53(fl/+) brca2ko (RummaGEO, )
Study: GSE232631
Link: https://rummageo.com/term-search?q=GSE232631
Set type: gene perturbation
Association: gene-gene perturbation associations by differential expression of genes across RNA-seq samples from NCBI GEO
Measurement: gene expression by RNA-seq

Decreased expression (1433):
ABCA7, ABCB7, ABCB8, ABCC3, ABCC8, ABCG1, ABHD12, ABHD14B, ABHD17C, ABHD2, ACAD10, ACADL, ACADS, ACADVL, ACOX1, ACOX3, ACP2, ACSBG1, ACSF2, ACSF3, ACSL5, ACSS3, ACTB, ACTG1, ACY3,
ADAM10, ADAM15, ADAM33, ADAP1, ADCK5, ADGRE5, ADRA1D, ADRA2A, ADRB1, AFDN, AFG1L, AGPAT2, AGPS, AGTRAP, AGXT2, AHCYL2, AHNAK2, AIFM3, AK3, AKIP1, AKTIP, ALAD, ALAS2, ALCAM, ALDH1L1,
ALDH3B1, ALDOC, ALG14, ALK, ALS2CL, AMDHD2, AMIGO1, AMN1, AMPD3, AMT, ANGPTL6, ANKRA2, ANKRD13B, ANKRD24, ANKRD33B, ANO1, ANO8, ANO9, ANP32A, ANXA1, ANXA4, AP1B1, AP1G2, AP1M2, AP3D1,
AP3M2, APC, APEH, APOF, APPL2, AQP3, AQP5, ARAF, AREG, AREL1, ARFGEF2, ARFGEF3, ARG2, ARHGAP40, ARHGEF10L, ARHGEF16, ARHGEF2, ARHGEF38, ARID3B, ARMC10, ARRDC1, ARRDC3, ASCC1, ASCC2, ASDURF,
ASIC2, ASPG, ASRGL1, ATF3, ATG13, ATG9B, ATOSA, ATP1B1, ATP2A3, ATP2C1, ATP2C2, ATP5F1C, ATP6V0A1, ATP6V0E2, ATP6V1D, ATP6V1G1, ATP7B, ATP9A, ATXN10, AVPI1, B3GAT3, B3GNT3, B3GNT7, B4GALNT1, B4GALT4,
BAIAP2L1, BASP1, BAZ2A, BBS2, BCKDHA, BCL2L14, BEST3, BEX2, BEX4, BHLHE41, BICDL1, BICDL2, BIK, BMF, BMI1, BMP3, BMPR1B, BPHL, BRD8, BSDC1, BSG, BSPRY, BTBD1, BTBD2, BTC,
C11orf52, C1GALT1, C1orf116, C1orf210, C1QTNF6, C1RL, C20orf96, C5, C5orf22, C6orf118, C6orf132, C8orf48, C9orf152, CA8, CAB39L, CACFD1, CACNB3, CAD, CADM4, CADPS2, CALCA, CAMK2N1, CANT1, CAPN1, CAPN5,
CAPN8, CAPSL, CASP2, CASP9, CASZ1, CAV2, CBLC, CBR1, CBS, CBX7, CC2D1A, CCBE1, CCDC120, CCDC125, CCDC136, CCDC149, CCDC160, CCDC170, CCDC181, CCDC62, CCDC68, CCDC71L, CCDC88C, CCDC89, CCDC92,
CCND1, CCNF, CCSER1, CD164, CD164L2, CD200, CD24, CD320, CD55, CD82, CD99L2, CDC14A, CDC50B, CDK18, CDK19, CDO1, CDON, CDS2, CDSN, CEACAM19, CEBPZOS, CECR2, CELA1, CELA2A, CELF4,
CEMIP2, CENPS, CENPV, CEP162, CEP85L, CEP95, CERK, CERS2, CERT1, CFAP126, CFAP298, CFAP45, CFAP68, CFAP96, CGN, CGNL1, CHCHD10, CHD3, CHD6, CHMP1A, CHMP3, CHMP5, CHN1, CHRNB1, CHURC1,
CIAO2A, CIB1, CIRBP, CISD3, CITED1, CLCA1, CLCN3, CLDN10, CLDN3, CLDN4, CLDN6, CLDN7, CLDN8, CLIP4, CLN6, CLU, CMPK1, CMTM4, CMTM6, CMTM8, COA3, COA5, COASY, COBL, COG4,
COG7, COL8A1, COMMD3, COPG2, COQ9, CORO2A, CORO6, COX17, COX4I1, CPPED1, CPT2, CRACDL, CRACR2B, CRAT, CRB3, CREB3L4, CREBL2, CREBZF, CRELD1, CRY2, CRYM, CSNK1E, CTHRC1, CTNNBL1, CTPS2,
CTR9, CTSE, CTSH, CXCL17, CXXC5, CYB561, CYB561A3, CYB561D1, CYFIP2, CYP39A1, CYSRT1, CYSTM1, D2HGDH, DALRD3, DAP, DAPP1, DAZAP2, DBP, DCAF8, DCST2, DCTN3, DDO, DDT, DDX19B, DDX28,
DECR1, DECR2, DEDD2, DENND1B, DENND1C, DENND2D, DERL2, DFFA, DGAT2, DGKA, DGLUCY, DHCR24, DHRS3, DHRS7B, DHX32, DHX34, DIAPH1, DIPK1A, DISP2, DKKL1, DLEC1, DLG3, DLG4, DMBT1, DMPK,
DNAI1, DNAJB14, DNAJC10, DNAJC12, DNAJC14, DNAJC16, DNAJC22, DNAJC3, DNAJC6, DNASE1L1, DNASE2, DNM1, DNM2, DNPEP, DOCK2, DOCK5, DOCK8, DOK6, DPEP2, DRAM2, DRAXIN, DRC9, DSC2, DSCAM, DTX4,
DUS2, DUSP10, DUSP16, DUSP18, DUSP22, DUSP4, ECI1, EDEM2, EEF2, EFCAB12, EGFLAM, EHHADH, ELAPOR1, ELF3, ELMO3, ELOVL7, EML2, EMP1, ENAH, ENDOV, ENGASE, ENHO, ENPP4, ENPP5, ENTPD3,
EPB41, EPB41L3, EPB41L4B, EPB41L5, EPCAM, EPHX2, EPN1, EPN2, EPN3, EPS15, ERBB2, ERBB3, ERBB4, ERLEC1, ERMP1, ESR1, ESRP2, ESRRB, ESRRG, ETFB, ETS2, ETV3L, EVPL, EXOC1, EXOC4,
EXOC6, EXPH5, EYA3, EZH1, EZR, FAAH, FADS6, FAM120C, FAM174A, FAM174B, FAM187B, FAM221A, FAM227A, FAM234B, FAM241B, FAM25A, FAM32A, FAM3B, FAM43A, FANCG, FBF1, FBXL20, FBXL3, FBXO24, FBXO31,
FBXO44, FBXW11, FCGBP, FCGRT, FDX1, FDXACB1, FGB, FGF11, FGF13, FGF14, FGFR2, FGG, FHIP1A, FHOD1, FITM2, FKBP15, FLAD1, FNDC10, FOLR1, FOLR2, FOS, FOSB, FOXA1, FUCA1, FUCA2,
FXYD2, FYCO1, FZD10, G6PD, GABARAPL2, GADD45A, GADD45G, GALE, GALM, GALNS, GALNT11, GALNT12, GALNT3, GALNT9, GANC, GATA3, GATB, GATD1, GCA, GCC2, GCLC, GCNT2, GCNT4, GDAP1L1, GDE1,
GDI1, GDPD3, GFPT2, GGCT, GHITM, GIPC1, GIPC2, GIPC3, GLDC, GLG1, GLUL, GMFG, GNA14, GNB5, GNG12, GNPNAT1, GNS, GOLGA1, GOLM1, GOLPH3L, GOT1, GPAM, GPATCH1, GPATCH2, GPBP1L1,
GPR137, GPR137B, GPSM3, GPX3, GRAMD4, GRB7, GREB1L, GRHL1, GRHL3, GRHPR, GRINA, GRK3, GRPEL2, GSE1, GSR, GUCD1, GUK1, H1-0, H1-2, H1-4, H2AC25, H3-3B, H3C13, H6PD, HACD4,
HAGH, HAP1, HBP1, HDAC1, HDAC11, HDAC7, HEPACAM2, HERC2, HES1, HIBADH, HID1, HIF3A, HIP1R, HIPK2, HMBS, HMGCL, HMGCS2, HNF1B, HOMER2, HOOK2, HOXB2, HP, HPN, HPS1, HS3ST6,
HSD17B11, HSD17B4, HSD3B7, HSDL2, HTATIP2, HTR4, IBTK, ICA1, IDE, IDO1, IFNGR2, IFNLR1, IFT43, IFT52, IFT54, IGF2BP2, IGF2R, IGFALS, IGSF5, IGSF8, IKBKG, IL13RA1, IL17RE, IL18R1, IL1R1,
ILDR1, INHBB, INPP5F, INPP5J, INPPL1, INSL6, INTS6L, IQGAP2, IRAK2, IRF4, ISOC2, ITFG1, ITIH2, ITIH5, ITPR3, IVD, JAK3, JUN, JUND, KANK3, KAT2B, KATNIP, KCNAB3, KCND3, KCNH1,
KCNH2, KCNH7, KCNJ11, KCNK16, KCNS3, KCTD8, KIAA0319L, KIAA1958, KIF19, KIF1C, KIF3B, KIF5C, KLF2, KLF3, KLHDC7A, KLHL13, KLHL27, KLHL3, KLHL5, KRT18, KRT19, KRT6A, KRT7, KRT77, KRT78,
KRT8, KTN1, KYAT1, LACTB2, LAD1, LAMA5, LAMTOR2, LARGE1, LASP1, LCP1, LDAF1, LDAH, LDHD, LEPR, LGALS12, LGALS3, LGMN, LIMCH1, LINC02610, LIPC, LIPE, LIPH, LLGL2, LMAN2L, LMO7,
LMX1B, LPCAT3, LPCAT4, LPIN2, LPIN3, LRBA, LRCH4, LRG1, LRP10, LRRC26, LRRC36, LRRC8B, LRRC8E, LRRK1, LTK, LTO1, LURAP1, LY6D, LY6E, LY6G6C, LYN, LYPLA1, LYPLAL1, LYRM9, LYZL4,
LZTFL1, MACC1, MAD2L1, MAD2L2, MADD, MAK, MAL2, MAN1C1, MAN2B2, MANBA, MANSC1, MAP1B, MAP3K13, MAP3K9, MAPK12, MAPK13, MAPK9, MARCHF8, MARVELD2, MARVELD3, MAST3, MBOAT1, MCCC2, MCF2L, MCUR1,
MDM4, MED24, MEIG1, MEIS1, METTL26, MFN2, MFSD12, MFSD6L, MFSD8, MGAT5, MGRN1, MGST3, MIA2, MIEF2, MIEN1, MIF4GD, MIIP, MIMS2, MINDY1, MINDY2, MINK1, MLLT10, MLPH, MLYCD, MMP15,
MOGAT2, MORN4, MPDU1, MPI, MPPED2, MPRIP, MPST, MPZL3, MR1, MRPL14, MRPL40, MRTFA, MS4A4A, MSI2, MSRB2, MSX2, MTA3, MTCH1, MTF2, MTMR6, MTMR7, MTSS1, MTUS1, MUC13, MUC16,
MVB12A, MVP, MYADM, MYB, MYCBPAP, MYCL, MYH7B, MYL12B, MYO1B, MYO5B, MYO5C, MYOF, MYRF, MYSM1, MYZAP, NAA40, NADSYN1, NAGA, NAGLU, NANS, NAPSA, NAXD, NBEAL2, NBR1, NCK2,
NCKAP1L, NCKAP5, NCMAP, NDFIP1, NDOR1, NDUFA7, NDUFV3, NECTIN2, NECTIN4, NEIL2, NEK7, NFE2L3, NFS1, NGEF, NGRN, NHERF1, NHERF2, NHSL3, NIPAL1, NIPAL3, NIPSNAP2, NIT1, NLK, NLRX1, NOL3,
NOTCH3, NPAS2, NPC2, NPDC1, NPNT, NPRL3, NR1D1, NRG4, NRXN2, NRXN3, NUAK2, NUCB2, NUDT13, NUDT7, NUP210, NUPR1, OCLN, ODF2L, OLFM4, OLFML2B, OMP, OPLAH, ORMDL1, ORMDL2, OS9,
OSBPL10, OSBPL2, OSBPL9, OSTM1, P2RX4, P2RX6, PACSIN2, PACSIN3, PADI2, PAK1IP1, PAQR5, PAQR7, PARK7, PARP3, PARP4, PCDH1, PCDHA10, PCDHA12, PCDHA2, PCDHAC1, PCDHAC2, PCDHB1, PCED1B, PCK2, PCMTD2,
PCNX2, PCTP, PDCD4, PDE5A, PDK2, PDLIM2, PDZK1IP1, PEDS1, PER3, PEX11G, PEX5L, PFKFB2, PFKFB3, PGAP1, PGAP3, PGAP6, PGCKA1, PGM3, PGR, PHACTR4, PHC3, PHKB, PHYH, PIEZO2, PIGB,
PIGL, PIGS, PIK3C2B, PIK3C2G, PIK3C3, PIK3CG, PIP5K1B, PITPNM2, PITPNM3, PKHD1, PKIG, PKMYT1, PKN1, PKP2, PLAAT3, PLAC8, PLCB1, PLCB3, PLCB4, PLCG2, PLCL2, PLEC, PLEKHA2, PLEKHA6, PLEKHB2,
PLEKHD1, PLEKHG3, PLEKHH1, PLEKHH3, PLEKHN1, PLK5, PLLP, PLPP2, PLPP6, PLRG1, PLS1, PLXNB2, PNISR, PNMT, PNPLA2, PNPLA7, PNPO, PNRC1, PNRC2, PODXL, POF1B, POLI, POLK, POMGNT1, PON2,
PPA2, PPCDC, PPFIBP2, PPIL6, PPIP5K1, PPM1L, PPP1R1B, PPP1R9A, PPP2R5C, PRAG1, PRDX2, PRDX3, PRDX5, PREX1, PRKAR2B, PRKCZ, PRLR, PROB1, PROC, PROM1, PROM2, PROX1, PRR13, PRR15L, PRR32,
PRRT1, PRSS22, PRSS8, PRUNE1, PRXL2A, PSD3, PSD4, PSMA1, PSMB8, PSMD10, PTBP3, PTDSS2, PTGR2, PTK2B, PTN, PTPN18, PTPN3, PTPN5, PTPN6, PTPRF, PTPRJ, PWWP3B, PXYLP1, PYGL, PYROXD2,
QSOX1, R3HDM4, R3HDML, RAB11FIP1, RAB11FIP4, RAB15, RAB17, RAB27B, RAB3D, RAB3IP, RAB44, RAB5B, RAB6B, RAC1, RAD51D, RALGPS1, RAMAC, RAPGEFL1, RARA, RASEF, RASGEF1A, RASGRF1, RASSF3, RASSF6, RASSF7,
RBBP8NL, RBM20, RBM47, RCBTB1, RCBTB2, RCOR2, RECQL5, REEP6, REPIN1, RETREG2, RETREG3, REV3L, RGL2, RGL3, RGS3, RHBDL2, RHOD, RHOV, RHPN2, RIMS2, RIN2, RIN3, RMND5A, RNF103, RNF13,
RNF130, RNF141, RNF181, RNF185, RNF208, RNF224, RNF5, RNH1, RP1, RPL3, RPS2, RPTN, RRM2B, RSRP1, RTL6, RUNDC1, RUNDC3A, RWDD3, S100A6, SAMD10, SAMD14, SAMD5, SBK2, SCAMP5, SCARA5,
SCLY, SCNN1A, SCNN1B, SCP2, SDF2, SDR42E1, SDSL, SEC14L1, SEL1L, SELENON, SEMA3F, SEMA4B, SEMA4C, SEMA4D, SEMA4F, SEMA7A, SEPTIN10, SERINC2, SERINC3, SERINC5, SETX, SFI1, SFTPD, SFXN1, SGMS1,
SGMS2, SGSM1, SGSM2, SGSM3, SH2D4A, SH3BGRL2, SH3BP4, SH3GLB2, SHMT1, SHPK, SHROOM1, SHROOM2, SIAE, SIDT1, SIGIRR, SIPA1L3, SIRT7, SKAP2, SLAIN1, SLC10A5, SLC12A2, SLC16A12, SLC16A5, SLC17A5, SLC17A9,
SLC24A3, SLC25A10, SLC25A11, SLC25A16, SLC25A17, SLC25A23, SLC25A30, SLC25A35, SLC25A36, SLC25A39, SLC34A3, SLC35A1, SLC35A3, SLC35A5, SLC35D2, SLC35D3, SLC35F3, SLC35F5, SLC35F6, SLC35G2, SLC37A1, SLC38A1, SLC38A10, SLC39A11, SLC44A3,
SLC44A4, SLC45A3, SLC46A3, SLC52A3, SLC5A5, SLC5A6, SLC67A1, SLC7A2, SLC7A4, SLC8B1, SLC9A5, SLC9D1, SLK, SMAGP, SMARCD2, SMIM1, SMIM22, SMIM31, SMIM38, SMIM5, SNAPIN, SNX13, SNX33, SORBS2, SORBS3,
SORL1, SORT1, SOWAHC, SPAG6, SPATA13, SPATA6, SPCS2, SPDEF, SPEF2, SPINT1, SPINT2, SPNS2, SPPL2A, SPRED3, SPTB, SPTBN2, SPTLC1, SPTLC3, SQOR, SRCIN1, SRI, SSBP4, SSH2, SSH3, SSX2IP,
ST14, ST6GALNAC2, STAP2, STARD10, STARD3, STAT5A, STAT5B, STC2, STEAP1, STEAP2, STK11IP, STK32A, STK38L, STXBP6, SULT2B1, SUSD2, SUSD4, SV2C, SVIP, SYCP2L, SYNE4, SYNGR1, SYNGR2, SYNRG, SYT14,
SYT7, SYTL1, SYTL2, SYTL4, SYTL5, TACSTD2, TAF6L, TAFAZZIN, TALDO1, TANGO2, TAP2, TAPT1, TASOR, TBC1D16, TBC1D30, TBC1D8, TBC1D9B, TBCD, TBL1XR1, TBX3, TCEA3, TCTA, TCTN1, TEAD2, TEC,
TEF, TEP1, TEX15, TFAP2B, TFCP2L1, TGM2, THNSL1, THNSL2, THOC2, THOP1, THRA, THSD4, TIA1, TINAGL1, TIRAP, TJP3, TK2, TLCD4, TLE2, TLE5, TLE6, TM9SF3, TMBIM4, TMBIM6, TMC4,
TMCC2, TMED10, TMED3, TMED4, TMEM106B, TMEM106C, TMEM116, TMEM123, TMEM125, TMEM135, TMEM158, TMEM181, TMEM184A, TMEM205, TMEM254, TMEM260, TMEM54, TMEM79, TMEM86A, TMEM9B, TMOD3, TMPRSS2, TMPRSS4, TMPRSS6, TMSB4X,
TMUB2, TMX2, TNFAIP2, TNFRSF21, TNFSF11, TNIP3, TOM1L1, TOM1L2, TOR2A, TOR4A, TOX2, TOX3, TP53INP1, TP53INP2, TPCN2, TPD52, TPH1, TPK1, TPRA1, TRABD, TRAPPC4, TRAPPC6A, TRIM14, TRIM16, TRIM24,
TRIM6, TRIM68, TRPC6, TRPS1, TSPAN1, TSPAN13, TSPAN14, TSPAN17, TSPAN9, TST, TTC33, TTC36, TTC38, TTC39A, TTC5, TTC6, TTC9, TTF1, TTLL1, TTLL7, TUBA8, TUFT1, TVP23B, TWF2, TWNK,
TXNDC12, TXNDC15, UAP1L1, UBALD2, UBE2Q2, UBR2, UBXN1, UGCG, ULK3, UNC13B, UNC93B1, UNK, UPK2, UPK3A, USP22, VAMP2, VDAC1, VILL, VIPAS39, VIPR1, VMP1, VOPP1, VPS13A, VPS25, VPS37A,
VPS37B, VPS39, VPS53, VSIG10, VTCN1, VWA8, VWF, WBP2, WDR11, WDR19, WDR41, WDR72, WDTC1, WFDC12, WFDC2, WFS1, WNK2, WNK4, WNT4, WNT5A, WNT7B, WWC1, XPC, XYLT2, YIPF6,
YPEL4, ZBTB16, ZBTB4, ZBTB42, ZBTB7B, ZBTB8A, ZCCHC7, ZDHHC1, ZDHHC18, ZDHHC24, ZDHHC3, ZFAND1, ZFHX2, ZFP3, ZFR2, ZFYVE27, ZKSCAN7, ZKSCAN8, ZMAT3, ZMIZ2, ZMYND12, ZNF182, ZNF221, ZNF467, ZNF664,
ZNF687, ZNF688, ZNF710, ZNRF2, ZSCAN18, ZSCAN2, ZSWIM5, ZZEF1
